CPC019 HCC515 6H-BRD-K68007270-10.0
Homo sapiens, Enrichr library LINCS L1000 Chem Pert

Set type: genes differentially expressed after treatment with a drug or compound
Resource: https://clue.io/

Up-regulated or higher (32):
- ATP6V0E1 (ATPase H+ transporting V0 subunit e1)
- RB1 (RB transcriptional corepressor 1)
- ARID3B (AT-rich interaction domain 3B)
- PPP1R12B (protein phosphatase 1 regulatory subunit 12B)
- WASHC3 (WASH complex subunit 3)
- ISL1 (ISL LIM homeobox 1)
- P2RY13 (purinergic receptor P2Y13)
- CTSE (cathepsin E)
- BAZ2A (bromodomain adjacent to zinc finger domain 2A)
- AQP1 (aquaporin 1 (Colton blood group))
- BCKDHB (branched chain keto acid dehydrogenase E1 subunit beta)
- GMNN (geminin DNA replication inhibitor)
- KHDRBS3 (KH RNA binding domain containing, signal transduction associated 3)
- MAPKBP1 (mitogen-activated protein kinase binding protein 1)
- GOLGA2 (golgin A2)
- PLPBP (pyridoxal phosphate binding protein)
- KCNQ1 (potassium voltage-gated channel subfamily Q member 1)
- ITGA2B (integrin subunit alpha 2b)
- CBLL1 (Cbl proto-oncogene like 1)
- AQP9 (aquaporin 9)
- AAGAB (alpha and gamma adaptin binding protein)
- XK (X-linked Kx blood group antigen, Kell and VPS13A binding protein)
- ADI1 (acireductone dioxygenase 1)
- BCAP29 (B cell receptor associated protein 29)
- TBP (TATA-box binding protein)
- ITGBL1 (integrin subunit beta like 1)
- ZNF33B (zinc finger protein 33B)
- KERA (keratocan)
- ARID4B (AT-rich interaction domain 4B)
- MOG (myelin oligodendrocyte glycoprotein)
- BABAM2 (BRISC and BRCA1 A complex member 2)
- DEFB1 (defensin beta 1)

Down-regulated or lower (30):
SPX, ASAH1, CLN5, BBS4, ABCC3, PARP2, SLC27A3, LINC01565, BLK, CASP3, ZSCAN12, TCFL5, RAD9A, CALCB, AMBN, SMC3, DCAF6, BRF2, CALM1, MOK, ARHGAP25, AOX1, ETV5, FXYD6, CDKN1A,
CEP135, TIMELESS, NCK2, BGN, HLA-DMA
